Gene set: Genes Down-Regulated In Mouse Brain Derived OPCs From P7 Vs E13.5 Mice PMID30078729
Species: Homo sapiens
Database: Enrichr library HDSigDB Human 2021
Study: PMID:30078729
Set type: gene signatures collected for Huntington's disease research
Resource: https://www.hdinhd.org/

Genes (1862):
CYP4F2 GALNT5 MUSTN1 CLCF1 HYLS1 BARHL1 RENBP RYR1 OSER1 HBG2 STAC GMIP APOOL JPH1 CDK15 DDX11 CALB1 TK1 CALHM2 ABI3BP FOXP2 CFAP70 INKA1 LY75-CD302 NOXRED1
ANKRD55 GLIPR2 PRRX2 SIX2 TRPA1 POU5F2 TXLNB MSS51 ZFPM2 AURKA MIR329-2 SIX3 H2BC13 DPY19L2P1 IER5L SP7 TP73 STMN2 SIX1 ESYT1 KIAA1217 TMEM51 FAM181A RCSD1 KIF20A
STAC3 CHCHD7 STYK1 THBS3 ANG AIRN BOC GHR PABPC4L RBMS1 HPSE NR4A3 CCDC8 ASIC2 MIR376B MELK ADRA1D TBX2 CNTNAP3C PRDM16 SNTB1 ATP8B3 CCDC150 PRDM8 GGTLC1
OPTC FILIP1 TDRD9 WIF1 REC8 SEMA3C CLMP RERG MAPK12 HOXA10 SLC4A1 EFNA5 OSBPL9 KLF4 AMER3 COL6A2 CDH23 CDHR4 RTL3 DKK2 ASXL3 TLCD2 MOV10 RDH10 ULBP3
ADAMTS2 CALCA SCUBE1 TEKT2 TMTC4 PSMC3IP BEST1 EFHC1 SCN9A CORIN H2BC18 SPAG16 DOCK5 SINHCAF CILP CLCN1 CPAP MMP9 COL27A1 DIO3 TM4SF1 MOGAT2 TRIOBP ACVR2B GJC1
DRC10 NRADDP USH2A LGALS1 SPX PAFAH2 KANTR EIF4EBP3 SARDH MEIS2 NKAPL GJA1 IGF2-AS MN1 LAMB2 DUSP1 EDAR DDX12P FUT2 KDM5B MCC EFEMP1 ZAN ADGRE2 CYP39A1
SERPINE1 H1-1 FUT2BP EPYC FEZF2 SSTR2 FREM1 NTN5 SERTAD4 TMOD4 NLRC3 FGF19 XRCC3 TUBB SFRP1 TUBE1 RAI14 ARHGAP45 HEG1 PROSER3 MNMIP1 AJUBA RGS16 FUS SPATA17
FBLN2 RNF207 DEPDC7 SPICE1 CLSPN GPC4 PAPOLB TMEM53 DEPDC1 NTRK1 CLMN EFCAB11 TCAF2 LEF1 GCNT1 FMO4 SPINT2 ZNF618 MEX3A PTHLH GINS1 SYPL2 INF2 CBFA2T2 AGT
ACVRL1 MEG8 FSTL1 JPH2 ZNF407 RSPO3 SLC25A24 NEDD4L LRRC15 ROR1 KCP TRPC4 SGO1 FOXF2 THBS1 ALG8 CLIP1 ZNF184 ZIC4 NFIB MYL12A BTG2 SCRT1 TRIM34 TRIP6
ATF3 H4C6 MSX2 CCBE1 ENPP3 H4C9 HEPACAM2 NFE2L2 RRH ESPNL COL25A1 LAMA1 AKR1B15 CFAP43 CCDC138 SLC43A3 CENPU HAUS3 CD24 BAZ1A PPRC1 CDC25A DHRS4L1 HSPA12B FGF17
SHTN1 CYP4F11 DSCC1 CMTM7 AFDN ARMC2 FAM110D SPAG4 PALM3 INSRR RSPO1 SOX11 NPM3 H2BC21 EXO1 NECAB3 KIF20B EME1 ZNF423 RIIAD1 CCDC191 LIPG OTX2 MIR543 TEX29
DIAPH3 MYT1L TTC16 VWA5B1 PEAR1 TLR6 RBM14-RBM4 ISLR2 KIAA0586 LSP1 SIX5 RBM46 LRR1 MIR1179 HELZ2 TNMD TENM3 NUAK2 TBX18 MOB3B GDF5 BCL11A CCKAR GGT3P SLFN12
LUM FBXO48 SCN5A WSCD2 ATP7A TEKT1 PI15 CASP6 PIWIL4 S100A11 RASSF8 TTC21A ACSF2 SOX1 MIR17HG ZIC3 MYOCD CCHCR1 MGMT RIPOR2 GMNC IKBKE ABCD2 PLIN3 H3C13
CFAP65 CNTN5 ONECUT2 ZNF446 WNK4 FKBP10 TGIF2 CAPN1 TBC1D2B DMBT1 H4C14 MIR496 PGBD1 LEPR PRRT2 SMAD6 COL3A1 PXDN LGR4 TULP1 DNMT3B SLC3A1 ELMO3 KIF15 HYDIN
PIEZO2 PLEKHH2 CCDC38 BMP5 CRYM POC1B-GALNT4 GNB3 UTRN SCARA5 H3-5 TGFBR2 ACSS3 H2AC20 NRXN3 CENPN PTCH1 IMPG2 CHD2 GRIN2C LRRC23 CERS6 CKAP4 ADAM33 CENPE TMSB10
UHRF1 HOXD4 LY75 WNT9A DHRS4L2 LIN28B PTPN13 TNFRSF14 GBP3 ZRANB3 SLC17A6 CCDC18 DPP4 ATAD2 WHRN SEMA3F LRIG1 CRB1 TBR1 WNT11 FRMPD3 LZTS1 PYGL QPRT MEIOC
CFAP251 EVA1B LAG3 RAB11FIP1 SMTN H4C8 KCNG3 SLC2A4 FKBP7 COL6A1 DNAAF3 ZIC5 PARD3B SPACA6 A3GALT2 H2AC7 MYL9 MAB21L3 KLF14 BIRC3 ALX1 ECHDC3 CYB5R1 TROAP FOLH1B
GGT2P MIR758 ST3GAL1 NEUROD1 CNTNAP4 XKR7 CISH SH3PXD2B ATN1 RHOD RBMS3 MYBL2 ADAMTSL1 CNN1 SLCO5A1 FBXW12 CCDC162P SSPOP CDON SULF1 CAVIN1 GLI2 DPY19L2P2 CASP8 CYP2D7
ATOH8 MPPED2 CKS2 MEGF6 TGFBR3 WFDC2 GJA3 CDCA5 TNS1 SPON2 VIM HMCN1 RUMY2 ILF3 WNT3 LIMD2 TEX15 RAET1E UBL4B UNCX PARD6B CD109 ARHGAP20 MIR493 HOXB4
P2RX5 CCDC158 ATF7IP2 PDE5A ST8SIA4 AP1G1 PCSK9 SHROOM4 UBXN11 ORC1 EVA1C MFNG IL3RA FHL3 SKAP1 E2F7 SMC1B SRL SMOC2 CYP4F3 CYP1B1 ADAMTS12 CRIP2 RAD18 TIAM1
MND1 TSKU STRA6 CCN4 H2BC5 GDNF PTEN TPM4 HOXA5 PIR NELL1 NET1 ECEL1 CARMN TMC4 ULK4 DDX11L8 LBX1 MIR1251 ANO1 PHACTR2 MTUS1 MAB21L2 H2BC6 SACK1H
ITGB5 SLC17A8 ROBO3 CBFA2T3 ZNF663P KLHL10 MYOF FGFR2 IL20RB EFNB1 RMP64 EQTN MIR1197 OPRM1 VCL NUP43 H3-3A TGFBI H4C4 LHX6 FRAS1 VEGFD EDA KIF26B DNAH8
XPNPEP2 COL5A1 HS3ST3A1 HVCN1 SNHG18 NGFR CRYBG3 PLAC9 ZC2HC1C TRAIP GLIS3 P4HA2 IDH2 RND3 SDK1 CYBA WDR86 SEC24D PARM1 PI4K2B KLF6 CREB3L4 EFNA4 DLGAP2 PGM5
RBFOX2 PIPOX IFITM1 CACNA1G CEP128 OXSR1 MT-TI MDGA1 MCAM PAPOLA CCNE1 GNG11 MID1 MTFR1 ARHGAP6 TNFAIP8 MRGPRF PAX6 ENC1 MYL10 RAB13 GBP1 ADAM8 H4C1 SLFN12L
KCTD9 ZNF536 FOXB1 DYNC2H1 CCDC81 NUP210L WFIKKN2 NID1 VGLL3 GBX1 ITSN1 CBLB TLE1 MCUB ANXA3 BLM CENPW CDK8 ADGRE5 TIMP1 GPR20 PREX2 IL1R1 IGSF3 TENT2
COLEC12 PRR15 ASB4 CDCA2 RGMB BAZ2B HTR3A RREB1 CDH17 RASSF3 TWIST2 TENM4 MID2 GPR156 MAP2K6 POLR2A DACT1 RUMY1 AXL TPM2 BCL2L12 RAD9A SEPTIN1 TMEM132C GSTT2B
SMO TRIM6 GRB10 GSTM5 GBP2 ANGPTL4 GIPR FAM107B VEPH1 TEAD3 RARB HMGA2 IL11RA ARID5B EBF3 CCDC121 MIR381 ANKEF1 ARHGAP29 ZBTB42 TRERF1 DUBR PGF FOXO1 NXPH4
FAM20A CRISPLD2 PKN3 SDK2 PROM1 CLEC2D RUNX1T1 RASA4 TCAF2C WNT8B H4C5 SIPA1 NUAK1 H2BC10 EXPH5 NKX2-1 ABRACL PAX3 LSR DDR2 ALDH1A3 LDHAL6A IL18BP NFKBIZ PHF11
HELT CHST8 ARL4D EMP1 EMCN PLAGL2 GLT8D2 WNK2 NEB RELN MIR432 ITGA2B MBNL3 SNAI1 DUSP4 AOC2 FES ZC3HAV1L EFHD2 HYKK DHRS3 FAM227A EBF1 SLC18A2 SORBS1
CASZ1 DNAI4 CCDC40 MGST1 ATP2A1 TRAF1 PLA2G4C PTGER3 WNT2B LEFTY1 EGR2 GADD45G NHLH1 ADNP HROB GTSE1 KCTD14 CHST14 TSPAN14 DLGAP5 CLIC1 SEMA6C DAAM2 EGR1 COL8A2
PLA2R1 DLX6-AS1 IL17RC EGFR FBN2 ACER2 BCAR3 PRSS2 PCDHGA7 MAPK11 RAB3IL1 EFHB SPMIP7 LACC1 MIR411 RUMY4 GCGR SLC4A11 CPED1 MIR15A MDK NIPAL4 TTC23 TRIP13 GABRE
DAPK1 SYNPO2 STRA6LP EDNRA FBXL7 BUB1B ZNF385B WNT3A PIMREG CDH1 NT5DC1 VASN MIR487B TFAP2A LHX1 HELLS CSRP2 SLIT1 CKS1B VEGFC KDELR3 BEND5 ZPLD1 SEC16B CACNA1A
GIMAP7 NEUROG2 DENND1C PHETA2 P4HA3 LPAR1 CHAF1A CHEK1 HOXB5 ST8SIA2 DUSP29 MIR7-2 GBX2 COL6A3 MMRN1 HAT1 GPX8 PCDHGA12 RASSF7 PSRC1 RIPK3 VILL TMEM26 NCAPG TNS2
NEUROD4 CREB5 SLC16A4 COPZ2 SPTSSB NTS COL1A1 SLC16A3 HSPA12A CORO2B CHTF18 FLI1 TP53I11 CNTNAP5 ANLN EPHA3 BATF3 GLRA2 ITGA1 PLXNA2 ADRA2A ID4 PLPPR3 TRIM36 GALNT12
MKX BCL9 FLNB SH2D3C C1QTNF12 PCDHGA9 DPYSL5 TUBB6 KCNK5 FRMD4B TPBG GFRA3 MAMSTR FLNC SHB LOXL1 NELL2 STON2 GPC3 LRGUK FREM2 H1-6 CTNNA1 AK7 NANOS3
GREB1 STK36 TTC39A WNT6 HBE1 STARD8 SRCAP ELOVL2 GNG8 TMEM131L NPY CD1D PLEKHA5 APOB TGFB1I1 H2AC8 STING1 GREB1L SNAI2 PRDM16-DT FBLN1 MAPK13 P3H2 LDHAL6B DISP1
PEG10 LRRC75A MEST PCDH18 STIL HSPB8 CAST TSPAN18 CCDC170 ST18 CELSR3 EPHA6 LHX8 SAMD5 CYP2R1 CDC45 PHIP CD34 ABCC8 AUNIP PRDM10 NKD2 PPP1R3B HSD11B2 MIR539
SCAF4 ZNF557 CHRNB2 FOSB IL6ST TBX15 PDLIM7 KIAA1614 NPY2R AIM2 CEMIP2 PCDHGC5 IGFBPL1 FGF18 ABCC6 MARVELD2 SERPINH1 ARK2C DNAI7 ARHGEF5 CEP112 MFAP4 PHF21B MMS22L PDLIM4
POLE2 H2BC4 H2BC11 CD44 DPY19L2 SPACA1 TMEM37 IGFBP4 TLL2 ABCC9 RHBDF2 DPAGT1 ZWILCH MAP4K1 ANGPTL2 ZMYND10 NFATC4 NID2 H2AC4 EMX1 SASS6 NDRG1 IER2 SERPINC1 FANCA
ACTN1 ANPEP AUTS2 RBM14 SLC16A10 ITGB1BP2 MIR99A ITGA11 SHROOM3 MYO15A LAMA2 TCP11 FADS3 CNTN4 NOX4 NXPH2 LY96 SLC12A7 GATA2 TUBB3 ZNF558 TAGLN FEZF1 PTGR1 CYP27B1
TLE2 GSTM2 NR2F2 ZFHX4 SKP2 TEAD1 H4C16 PBX3 SLC32A1 MCOLN3 INSM1 PLK4 BNC2 COL22A1 FOXP4 MDFI PTCHD4 DRC2 TCF7L1 MCM10 MDFIC PIK3AP1 TMEM98 TNFRSF10B DOK3
CCDC125 CDCA8 TNNI3 CTSZ SLFN11 CTH HMMR LMNTD2 SUSD2 CTSK CFAP57 SLC38A4 IGF2R GGTLC3 PROCR SOX1-OT MME CACNB2 SPEF2 TDRD5 HOXC6 ARHGAP9 PDLIM3 COL23A1 CNRIP1
GPRC5C PCDHGA10 PITX3 TDRD1 WNT16 PTGIS TNC PODXL IRS4 ARID3A HIF3A VRK2 KIT PKP2 DEF6 PARPBP CLIC4 SDR39U1 ST6GALNAC3 CDC42EP5 CITED2 TGM2 GSX2 CDKN1C FGD6
MYCBPAP TMEM67 HDAC7 H3C14 RAD51B YAP1 KLF2 MYLK PHLDB2 CENPA NXN RFTN1 SLC35D2 TMEM119 ECSCR ELDR RAB37 MAST4 GNG5B TRIM71 GP5 GINS2 DOK2 LMNTD1 LRRC18
CCDC57 FHOD1 NTF3 ABO NR2F1 MICOS10-NBL1 H2BC8 PLP2 GMDS KIF24 TEX26 TWIST1 ALPK1 MAMDC2 MUC1 ROBO2 ATRX MSI1 PIH1D2 ADAMTSL5 GGT1 MIR154 ARHGEF37 SEC61G CDKN3
PLEKHG1 ADGRA2 CNTNAP3 ITPRIPL2 DLK1 AIFM2 GGTLC2 HECW1 GNAS-AS1 VAMP8 ALX4 AGBL2 FOXL1 H3C2 THBS4 ZIC2 SAMD3 AGTR2 CRABP1 UBAP1L CRB2 MIRLET7C MYL12B EBF2 FOXD2
AKAP12 RHOJ AGTR1 MARCHF3 TIMELESS PDZRN3 ITPR3 KIF6 CAPN3 PGBD2 ARHGAP28 BCL2L11 SYTL1 MIR329-1 AXIN2 MIR335 IQSEC3 CROCC SLC43A1 H4C3 TRABD2B GEN1 IGSF9 FOXC2 GATA6
KIF27 SEPTIN11 GDF10 NDST3 DCHS1 PCDHGA5 KIF23 CFAP126 OACYLP LOXL2 FNBP1L KIF18A CD248 HMGB2 VASH2 ELF4 ACOT9 PRSS3 LHX9 CLYBL DOCK7 ZNF217 MIR301A LPAR2 ARSI
CNTNAP3B RRM2 TPM3 ELAPOR1 HSPB1 DLG5 SKIDA1 RTL1 EMILIN1 EZH2 APEX2 DACH1 NBL1 CNPY1 PALB2 SHC1 NYNRIN CRISPLD1 TFPI EGFLAM REEP4 TNFRSF4 RCOR2 ADCYAP1 FAM221A
PALM2AKAP2 NR1H3 DKK1 CSPP1 UBE2C SLC35G2 MYCBP L1CAM KANK4 PRELID2 MEG3 POU4F2 GALNT4 LAMC3 EPHA2 MIR654 ENO4 NFAT5 MIR98 HAS3 HIPK4 ZNF185 GXYLT2 AGBL1 NES
WLS PDLIM1 ABCA8 H4C2 EZR PTGFR RIN3 NOTCH3 TMEM88 EPHA1 LRRK2 POSTN CALML5 ZYX H4C11 BST2 PRSS1 SMIM18 FBN1 FZD6 RXFP2 ANGPT1 CA14 KLHL29 DHRS4
JUP DDIT4L TCIM GGA2 SYNE2 EMILIN2 CALCR MYADM FOS UACA ATXN7L2 ECT2 FOXJ1 LHFPL6 MIR345 ERCC6L SIK1 LLGL2 TNFRSF10C DLX2 TFAP2D STK26 TMEM39A FOXP1 ODAD3
CXCL12 TAF9 RAB3D KNTC1 MERTK TACR1 TRAM2 DLC1 NEIL3 ADAMTS14 SLFN13 HSPBAP1 TUFT1 PLIN2 PROKR2 CPNE1 SHISA2 NOD1 HTR1F TNNT2 CEP55 LRRIQ1 PRSS57 BAIAP2L1 APOA2
LRRK1 MAGEB18 STX11 HOXC10 CCDC80 ANXA2P2 RUFY4 FGF7 IGF1 RAD51 MCM3 RANBP3L DDX4 SVOPL TERT IL16 SIM1 ANKRD24 CBX2 KATNAL2 MIR127 H4C13 CGNL1 UPK3A MT-TT
PENK ENPEP COL2A1 DTL AFF3 CD40 FOLH1 ISLR SLC27A2 EOMES STN1 TEAD2 A4GALT ANKLE1 GSTM1 EXD1 HIC1 PAPPA2 RASA4B CYP4F12 RBPMS LFNG GLI1 GALM CDH8
CMTM8 AHR ZNF7 HGFAC PRICKLE3 ARID3B XKR5 MIR103A2 INSL6 PAX5 NHS ITGA6 VWA7 FZD1 MMP24 FST BMPR1B CBLN1 CEP126 CACHD1 GYPC CNTN2 FMO1 SLCO1A2 CNTFR
NTNG1 CYP2D6 SLC7A7 GAD2 PDE8A ZFP57 AGPAT1 SYNPO CHRNA3 THSD4 HPSE2 WIPF3 TRIM59 DLX6 SLC25A2 MIR433 SMPD5 FN1 H2BC7 SH3PXD2A TNFRSF10D CDR2 RBM44 DBN1 ZFHX3
IRX5 CHASERR MAP3K6 HSPG2 EHBP1L1 RXFP3 EIF4EBP1 NT5DC2 DNAH1 HHAT ZBTB12 H4C15 PPP1R14A MEGF10 PARVA WDR90 RSPO2 GPR21 FAM114A1 MAMDC4 PASK MEOX2 ELAVL2 ISL2 CCDC3
KANK2 GUCA1B CATSPERG CCDC171 EGFL6 SALL4 FOXO6 GLI3 KDR NEUROD2 KYNU CLDN11 MCPH1 RFX2 MIRLET7A2 PON3 ANXA2 WWTR1 TYMS FAM162B GRM8 SPAG6 NR5A1 HACD4 BATF
ADAMTS7 PRDM13 CCND2 MYO1B SEPTIN9 EMP3 GCK PTH2R SLC2A10 FZD10-AS1 LRTM3 SCN11A TRPC7 SACK1E MAML3 SVEP1 GDPD3 NKX6-1 BARD1 ANTXR2 SLC25A10 CENPK RD3 FSBP LEFTY2
USP44 CYYR1 ISL1 CFAP61 MIR323A TNFRSF10A CEP295NL GPC2 H4C12 FAT4 EFNB2 RIBC1 SLC39A8 GNG5 CD82 ADAM19 SERPINF1 CCDC102A NEUROD6 AKNA LRP2 PAPPA SLC24A4 COL18A1 UNC5D
CIB1 SPATA1 REXO5 DSP A2M RASGRP1 COL26A1 AXDND1 LOX SH2D4B SNCAIP FLNA BCL11B IGF2BP2 ARX OLIG3 PIDD1 BRIP1 SLCO4A1 PRSS3P2 PXYLP1 ADGRV1 PALD1 TM6SF2 CEL
BGN EPHB4 HEPH PALLD GPRC5A SP8 SLIT2 PDGFD OR2K2 OTP KIF5C HAPLN1 L3MBTL3 PTPRVP GNRH1 NRK FKBP11 NOTCH2 FZD2 B3GNT8 CASTOR1 MMP11 ULBP2 TRIM72 MIR494
GMNN GULP1 MYO1A ST6GALNAC2 ADCY4 CEP290 STC1 MLPH PRDM12 ADAMTS15 MLLT3 PLEKHA7 COL4A1 FSIP1 ATP10A MIR186 IRAK3 PCTP ERBB2 MAP7D3 MYO1E NNAT HBG1 SLF1 SERPING1
ARID4A B9D1 SRPX CREB3L1 ADGRG6 OTOA SMAD3 FOXC1 DYSF SP9 RAET1G MECOM MAGEL2 SCUBE3 MIR337 SERPINI1 HUS1B FGD4 IFITM2 RBM47 JAG1 KALRN KCNN2 BHLHE22 POLE
FRZB CPNE5 GGT5 RIN1 MIR744 OSR2 CLVS1 STAT6 CRABP2 UCP2 PCDHGB2 VAX1 CCDC15 SDC1 MCTP2 FRK TIAM2 E2F1 FOSL2 TTC12 NHLH2 DCN DBF4 CA3 IGDCC3
PMFBP1 MIR7-1 SLC66A3 LMX1A DNASE1L1 PNLDC1 CHAF1B RNF17 DIPK2A DLX1 KIF4A PFKFB1 PAX7 PDGFRB FOXD1 MAB21L1 AMOT ANXA1 JPT1 PLEKHG2 CENPI MIR541 GSTT2 KLK1 GSE1
MIR665 VWA2 PATJ NCS1 SETBP1 MSX1 PCDHGA8 RAET1L MIR100 OAF NEUROG1 SRRM4 AASS TNNT1 COL5A2 KCNJ8 LIX1 H3C15 H1-5 FBXO40 LCK SPAG5 CENPH ALX3 ITPRIPL1
TRIP10 XIST LONP1 TAF15 LHX5 AVIL GCNT2 RPGR S100A10 ITGA5 ABCC3 ADAMTS18 LAMA4 EHD2 ESRRG SLC10A3 DMRT3 ODAD2 CFAP45 TGIF1 IGF1R ARHGAP18 ERICH2 GOLM1 RAD54B
CNTNAP2 WEE1 NGF S1PR3 EMILIN3 IFT56 CDCA7 SSBP3 EPHA7 PLAGL1 ANXA5 CDH11 KIF4B RBMS2 FBXL22 CNTROB DLEC1 EYA2 TFAP2B TUT4 ASPN RGS8 WNT5B DSE MIR100HG
ARAP3 CDCA4 ABHD8 POLK PLAG1 BAG3 DGLUCY MAPKAPK3 GEM HS3ST3B1 LMX1B STBD1 HBZ H2BC1 SHOX2 FLRT2 AFF2 CCDC136 PCDHGB8P COL4A2 SMYD5 HRH3 RIPOR3 TTBK2 ADGRL2
DRC9 CCDC187 AHNAK DOCK6 FBLIM1 RTTN AKR1B10 KIF21A SYTL4 IGF2BP1 EPHB1 IGF2BP3 UBA7 TFAP2C OOEP RUMY3 MLF1 ZIC1 RCAN3 YBX2 PNOC NREP LEMD1 H2AJ PLSCR1
PMAIP1 NPR3 CDC6 IFITM3 INCENP POLA1 NPY1R LAMB1 RUNX1 RGS3 STMN1 SPDL1 SLCO2A1 SLC16A6 TRPM5 PRDM6 NR5A2 SOCS2 ADAMTS19 TSSK4 NYAP1 ARHGEF25 TH ABCA4 ZDBF2
ABCG5 TICRR GNG2 PIEZO1 PRKCD LRRC17 MRC2 HOXB6 ESPL1 KIRREL1 SNED1 CFAP206 ITGA2 ARHGAP11A CTHRC1 ROR2 CAPN6 MATN3 B4GALT1 ULBP1 LRRC9 SEMA3A KCNQ1OT1 PPIC OLFML2A
ACTA2 BUB1 ZNF804B SLC10A4 PARP4 KITLG LRRC71 PDZPH1P DRC3 ID1 COL6A5 CELSR1
